Edoxaban (tosylate monohydrate)_RKO
Homo sapiens, Harmonizome dataset Tahoe Therapeutics Tahoe 100M Perturbation Atlas

Edoxaban (tosylate monohydrate) perturbation in RKO cell line (Tahoe Therapeutics)

Set type: drug perturbation
Association: gene-drug perturbation associations by differential expression of gene following drug perturbation
Measurement: gene expression by RNA-seq

Increased expression (100):
ITGB1, SRRM2, IGF2BP2, HSP90AB1, HNRNPA2B1, HIVEP2, DLC1, NUP58, TRIO, FRMD6, GBE1, MYH9, RBPJ, RPL3, SPTAN1, ASAP1, ATP13A3, UBR5, SET, ZEB1, EEF1A1, ENO1, KMT2C, PKM, NAV2,
FMNL2, ZFAND3, ELL2, PTK2, FRMD4A, SAMD4A, KMT2E, MACF1, AGAP1, CALR, DSCAM, NCKAP1, NAP1L1, EXT1, UPP1, HNRNPU, USP9X, YWHAZ, LPP, CAPRIN2, MCL1, CORO1C, HNRNPA1, CRIM1, PPP2R2A,
EIF4B, MMAB, KDM6A, EEF2, DHX15, PBX3, ITPR3, DNAJC5, GIGYF2, PHC2, BIRC6, CHD7, RAD23B, SRRM1, ADAM9, ARGLU1, ERC1, UBA6, PICALM, ASPH, YTHDC1, PSME4, LAMB3, PPP1R15A, SFPQ,
UAP1, EXOC4, POLR2B, PTPN11, ANO6, ARHGAP22, ZNF292, OGT, RPS12, CLTC, PNISR, NFAT5, UBR4, HERC4, PRKCE, RB1CC1, PCM1, MAST4, PIK3C3, PGK1, YEATS2, WDR43, SON, RPL4, FNDC3B

Decreased expression (100):
GAPDH, HMGA1, MT2A, EGR1, ACTG1, FTL, RPLP1, RPLP0, POTEF, RPS6, IFI16, RPS24, TPT1, RPS21, HSPA5, RPL35A, TUBB4B, TMSB10, RPS15, PHLDA1, BLZF1, RPS8, ATP5F1B, POLR2A, LOC112694756,
RPL19, GNAS, RPS19, RAB7A, PFN1, SP100, RPL23, RPL8, HLA-C, TM4SF1, RPS5, RPL28, RPL36, CD68, HMGB1, RPS13, RPL31, RPS25, RPS16, NFE2L2, S100A9, TMBIM6, PPDPF, RPS23, PTPN14,
TUBA1B, ATN1, PARP14, TCF12, IL6ST, CHCHD2, IARS1, TIMP1, RPL34, C2CD2, RPL27A, RPLP2, RPS14, CPNE3, RPS29, S100A10, SPRY4, MYL12A, IQCJ-SCHIP1, RPL13A, S100A11, MTDH, IFITM2, ZFP36L1, NDRG1,
DNAJA1, LOC102724023, VDAC1, ENO2, HSPB1, GTF2B, RPS11, H3-3B, ARL6IP1, MAP1LC3B, SHC1, ARFGAP3, TNFRSF10D, RPL12, PSMD14, B2M, PPP1R10, NANS, PPP2CA, TXNRD1, TMEM87A, GNB1, GSTP1, CMSS1, ATP1B3
